Organism: Homo sapiens
Source: Enrichr library LINCS L1000 Chem Pert Consensus Sigs
Set type: genes differentially expressed after treatment with a drug or compound
Resource: https://maayanlab.cloud/sigcom-lincs/#/Download

Up-regulated or higher (249):
ABCB6, ABL1, ACTA1, ADGRA3, ADGRG6, ADGRL2, ADIRF, AEBP1, AFG2B, AHNAK, AKR1C2, ALDH1A1, ANPEP, APBB2, AREL1, ARMCX2, ATP2A1, ATP2A2, ATP6AP1, ATP6V1D, AZGP1, BASP1, BID, CAMKK2, CAPG,
CARD8, CASP8, CAV1, CAV2, CBR3, CCDC81, CCNG2, CD302, CD36, CD74, CDC20, CDS1, CEBPD, CEP57, CFI, CHST15, CKM, CLCA2, CLIC3, CMTM6, CNDP2, COLEC12, COPS7A, COQ2, CRYBG1,
CSF2RB, CSRP1, CST3, CSTA, CXCL1, CXCL12, CXCL14, CXCL6, CYBRD1, CYP4B1, DACH1, DCK, DCN, DES, DLC1, DPYSL3, DUOX1, ECM1, EFEMP1, ELK3, EMP2, ENG, ENO3, ERBB2, ESR1,
FABP4, FBP1, FBXL12, FHL1, FKBP10, FLRT3, FST, GALNT3, GAS1, GNG11, GPD1L, GRAMD1C, GREB1, GSTP1, GUSB, HAL, HBB, HERC5, HEY2, HHEX, HOPX, IARS2, ID1, ID4, IDH1,
IGF1, IGFBP2, IGFBP4, IGFBP5, IGFBP6, IL1R1, IMPA2, IRAK1, JADE3, KAZN, KLK11, KRT13, KRT15, KRT23, KRT5, KYNU, LAMC1, LAMP5, LAT2, LEF1, LEPR, LMNB1, LMO2, LRRC17, LYVE1,
LYZ, MAP2K4, MAP3K5, MB, MEIS1, MGST2, MPZL2, MSLN, MSMB, MT1E, MT1F, MT1H, MT1HL1, MT1M, MT1X, MT2A, MTMR1, MYB, MYL1, MYL6B, NAV3, NELFB, NEMP1, NES, NINL,
NLGN4X, NOTCH2, NOTCH2NLA, NPY1R, NYNRIN, OLFML2A, OLFML3, OPN3, PAK6, PALMD, PDE4B, PDGFC, PDGFRA, PDGFRL, PDIA3, PDLIM2, PDLIM3, PKP1, PLAC8, PLAT, PLBD1, PLSCR4, PLTP, PPL, PPP1R3C,
PPP3CA, PPP4R1, PTPRE, PYCARD, RAD23B, RAI2, RBBP8, RBP1, RFC5, RFX5, RHCG, RND3, ROBO1, RRP12, S100A12, S100A8, SCD5, SCNN1A, SCUBE2, SEMA4C, SEMA5A, SERPINB2, SERPINB3, SERPINE2, SFRP1,
SIAH2, SLC24A3, SLC27A3, SMAGP, SPAG6, SPARCL1, SRPX, STC1, STEAP1, SUV39H1, SVIL, TACSTD2, TAF15, TBC1D9, TBX2, TCF4, TGFA, TGFBR2, TLE4, TMEM109, TMEM254, TMEM45A, TMPRSS11D, TMT1A, TNNC1,
TNNC2, TNNI1, TNNI2, TNNT1, TOP2B, TP63, TPM3, TRMT112, TTC39A, TTN, VAMP8, VIM, VLDLR, VPREB1, VPS28, VWF, WLS, WNT5A, WWTR1, YKT6, ZCCHC24, ZNF185, ZNF83, ZSCAN18

Down-regulated or lower (248):
ABCC3, ABCC4, ACLY, ACOT7, ACOX1, AIM2, ALDH2, ALOX5AP, ANK3, ANKRD11, ANO1, AOC1, APLP1, ARL8B, ASNS, ASPA, ASPH, ASS1, ATF3, ATF4, ATP1B3, ATP6V0E2, BAG2, BAMBI, BEX1,
BHMT2, BIK, BPHL, BRD4, BSG, BTG3, C3AR1, CALML4, CAMK2N1, CAPN2, CARMIL1, CCDC92, CCN3, CCR5, CD14, CD2, CD27, CD3D, CD3E, CD8A, CDKN2A, CEACAM1, CEMIP, CHD4, CHGB,
CHI3L1, CHI3L2, CLIC4, CLNS1A, COMP, CORO1A, CORO1C, CP, CRMP1, CSNK1A1, CST1, CST2, CST7, CTSH, CXCL13, CXCL9, CYB5B, CYBB, CYCS, CYFIP2, CYP1B1, DDIT4, DEF8, DNAJB1, DNAJC6,
DNTTIP2, DSP, EIF2S3, EIF3A, EIF3E, EIF5B, ENAH, ENC1, ENO2, EPS8, ESD, ETNPPL, FBXO2, FCER2, FGG, FOXA2, FOXD1, FXYD2, FYB1, GCNT3, GEM, GFI1, GLG1, GPI, GPNMB,
GPRC5A, GPX4, GRB10, GRB2, GRB7, GREM1, GSR, GZMA, GZMK, HOXB2, HOXB6, HOXB7, HSP90AA1, HSP90AB1, HSPA8, IKZF1, IL17RB, IL2RG, INHBA, IQGAP2, ITGAV, ITGB4, JAM3, JMJD6, KCNK5,
KCNN3, KCNN4, KLF9, L1CAM, LAPTM4B, LCK, LCP2, LGALS3BP, LHFPL2, LMO3, LRRFIP1, LRRN3, LTB, LTF, LYPLA1, MAP1B, MARK2, METRN, MICAL2, MKNK1, MMP10, MMP12, MOXD1, MPHOSPH8, MUC5B,
MYH9, MYRF, NACC2, NAP1L3, NELL2, NHERF1, NMD3, NPDC1, NPTXR, NSA2, NUTF2, OLFM1, PAK1, PDE4DIP, PEG3, PELO, PFKP, PGAM1, PGGHG, PKM, PLEKHB1, PLEKHS1, PLIN2, PMP2, POSTN,
POU2AF1, PPA1, PPIG, PPP1R16B, PRKAR2B, PRKCA, PRKCB, PRODH, PRPSAP1, PTPRCAP, RAB13, RBM34, RBPMS, REG1A, REG3A, RELB, RGS1, RGS10, RGS16, RGS4, RUNX3, SAP30, SARAF, SCRG1, SDC2,
SEC62, SERPINA1, SERPINI1, SFTPB, SIX3, SLAMF7, SLC12A2, SLC16A1, SLC22A3, SLC2A1, SLC2A3, SLC2A5, SLC7A7, SOX9, SPINK1, SPOCK2, SPRED2, SRD5A1, SSR3, SST, ST18, ST3GAL1, STAB1, STAP1, STAT4,
STX1A, STXBP1, SULT1C2, SYT1, TBCD, TCEAL9, TERF1, TFRC, TIMM9, TIMP3, TMEM63A, TNIK, TOB1, TOMM20, TOX, TOX3, TSC22D1, TUBB2B, UBB, UQCRB, YWHAH, ZFP36, ZIC1

Set: PIT
